OPTN KD human GSE6819 sample 295
Homo sapiens, Enrichr library Gene Perturbations from GEO

Study: GSE6819
Set type: genes differentially expressed after knockdown, knockout, mutation or overexpression of the named gene
Resource: http://www.ncbi.nlm.nih.gov/geo/

Up-regulated or higher (297):
ACADM, ACBD5, ANP32B, ANP32E, ANXA1, ANXA2, ANXA2P2, ANXA5, AP3S1, ARF4, ARL6IP1, ARPC3, ATP5F1C, ATP5MC2, ATP5MC3, ATP5ME, ATP5MJ, ATP5MK, ATP5PF, ATP6AP2, ATP6V0E1, ATP6V1F, B2M, BCAS2, BEX3,
BOLA3, BTBD1, BTF3, BTN3A2, C12orf57, C19orf33, C1QBP, C5orf15, C6orf62, CAV1, CAV2, CBX3, CCN5, CCNG1, CCT3, CCT6A, CD164, CD24, CD63, CDK2AP1, CDK4, CHAC2, CHMP2B, CHMP5, CIAO2A,
CIAO2B, CNBP, CNPY2, COMMD6, COPB2, COX5A, COX6A1, COX6C, COX7A2, COX7C, COXFA4, CSTB, CYP51A1, DAP3, DAZAP2, DDX1, DDX21, DEGS1, DLD, DRG1, DSTN, EBNA1BP2, ECI2, EFR3A, EID1,
EIF1AX, EIF3E, EIF3L, EIF3M, ELOC, ETFA, FAIM, FAU, FMR1, FOLR1, FTH1, FTH1P5, FTL, FZD6, GAGE12C, GAGE12E, GAGE8, GAPDH, GAR1, GDI2, GGH, GHITM, GNG10, GNG11, GNG5,
GNPDA1, GOLT1B, GTF3C6, H2BC12, H3-3B, HDAC1, HEXB, HIGD1A, HINT1, HLA-A, HLA-B, HLA-C, HMGB2, HMGN3, HNRNPA1P10, HNRNPH1, HSBP1, HSPE1, IARS1, IFI16, IFIT3, IFITM3, IGFBP7, IL1RAP, ILF2,
ISCU, ITM2B, KRT18, KRTCAP2, LAMP1, LAMTOR5, LAPTM4A, LAPTM4B, LBR, LDHB, LGALS3, LY6K, LYPLA1, MAGOH, MAMDC2, MDH2, MGAT4B, MKNK2, MMADHC, MMP12, MRPL3, MRPL32, MRPL36, MRPS23, MSMO1,
MTERF3, MYL12A, MYL12B, NAE1, NDUFA1, NDUFB10, NDUFB9, NIPSNAP2, NME1-NME2, NMI, NNMT, NOL7, NOP10, NOP58, NORAD, NPTN, NUDT19, OAT, OLA1, OLR1, OSTC, PAM, PDCD10, PDP1, PHB2,
PLK2, POLR2K, POMP, PON2, PPA1, PPIA, PPIB, PPP2CB, PRDX1, PRDX2, PRDX4, PRSS21, PSMB4, PSME2, PSMG1, PTGES3, PTS, RAB13, RABGGTB, RAN, RARS1, RNASEK, RNF11, RNF149, RPL13AP6,
RPL14, RPL18AP3, RPL21, RPL23A, RPL27A, RPL36AL, RPLP0, RPLP0P6, RPS11, RPS12, RPS13, RPS20, RPS21, RPS23, RPS25, RPS27, RPS27L, RPS28, RPS29, RPS5, RPSA, RRS1, RTN4, S100A10, S100A11,
S100A4, S100A6, SDCBP, SDR16C5, SEC13, SEC22B, SEC31A, SEC61B, SEC61G, SELENOF, SKP1, SKP2, SLC25A6, SLC71A1, SMIM15, SMNDC1, SMS, SNHG6, SNRPD1, SNRPD2, SNRPD3, SNRPE, SNRPF, SNRPG, SNX6,
SRP19, SRP9, SSB, SSBP1, SSR1, SSR4, STRAP, SUMO2, TAP1, TAX1BP3, TCEAL4, TCEAL9, TDP2, TEX19, TFRC, TIGAR, TIMP1, TMBIM4, TMED2, TMEM14B, TMEM14C, TMEM167A, TMEM263, TMEM64, TMEM69,
TMEM70, TMSB10, TMSB4X, TOMM20, TOMM7, TPT1, TRAM1, TVP23B, TXN, UBB, UBE2A, UBL5, UFC1, UFD1, UQCR10, UQCR11, UQCRB, VDAC3, VPS26A, YIF1A, YIPF5, ZNHIT1

Down-regulated or lower (303):
NEK7, TUBA4A, PGK1, TMEM45A, RPS3A, ATP1B1, RPL35, OAZ1, RPL7L1, HNRNPK, RPL4, NAA50, MYDGF, SLC39A6, EIF3H, LAMA1, PSAT1, DDX39A, SLC7A5, GCSHP5, MRPL18, PTMA, COTL1, RRP1B, SLC3A2,
PCNP, RPS8, TOMM5, TUBB6, MORF4L2, ID1, SET, ID3, RPL24, PLA2G4A, CUTA, IER3, SHLD2, GMNN, DKC1, TUBB4B, MTPN, RDX, TAF7, RGS2, VDAC1, HSPA1A, ZWINT, RPL5, PTP4A1,
EIF3CL, RPL11, ENO1, RPL32, MORF4, TGFBR1, SUMO3, ODC1, EIF3D, TXNRD1, TUBB, IER2, GALNT2, MORF4L1, ALDH18A1, LGALS1, IMPA2, CDH10, NPTX1, IL6, RRM1, ACTB, DDX46, TSC22D1, RPL8,
CCT2, LXN, TMED10, CCT5, CD55, PGAM1, ITGB3BP, SNRPB, HIF1A, ATF4, TMEM126A, RCN1, UBE2T, S100P, TIMMDC1, UAP1, HSP90AA1, DSP, RBBP7, STK26, ALDOA, ATP5MG, CD83, C4BPB, PKM,
SLC43A3, EFNA1, EMG1, RPL35A, SUB1, KYNU, SLC38A2, CDKN1B, ATP2A2, RPL34, MOSPD1, MRPS30, MRFAP1, PABIR2, COQ5, TPX2, JTB, BASP1, CCN1, RAB6A, GPX4, PRELID1, CYFIP1, SLC39A10, RPS9,
MTHFD2, TUBA1C, CPS1, HSPA1B, HSPA8, PRC1, MRPL42, CUL4A, JAGN1, RPL3, NME1, CCT4, PTDSS1, YWHAZ, ATP6V0B, TM4SF1, ATP1B3, GGCT, NUSAP1, RACK1, RRM2, VAMP3, RPS3, PLP2, FASTKD3,
HPD, SGK1, HSPD1, YBX1, TALDO1, POP5, NRAS, MT-CO2, EIF2S3, EIF4A3, FEN1, CPNE3, UGP2, VDAC2, PSMD2, RHOA, IFI30, GDA, IRS2, RPL23, RPL29, PMP22, TIPARP, RPL38, CCT7,
TMEM50A, DUT, EIF4A1, JPT1, CENPK, RPL18, LINC00473, ADM, NHP2, PSMD10, MT-ATP6, PTTG1, DDIT4, INTS13, TRIP13, TMA7, DCAF6, HERPUD1, BACE2, RPL6, DGUOK, PBK, SERBP1, ISG15, NDRG1,
CMC2, TUBA1B, ERP29, MT-ND3, SLK, ASS1, HSPB1, MTARC1, BNIP3, EEF1G, H3P6, CDCA3, UBE2V2, PPDPFL, HPRT1, HSP90AB1, TNFAIP8, SLC25A3, YBX3, RPL22L1, RPL36, LTAP1, SRGN, PCNA, UBE2C,
MGST3, CLPTM1L, PSMA4, BUB3, ATP5F1B, SPDL1, RPS17, TBCA, TPD52, TRMT112, GNAS, CTH, MAPK1IP1L, HSPA5, LASP1, EEF1A1P9, MANF, HEY1, HMGN2, DNAJA3, CFL1, NDUFS2, NOLC1, PRDX6, TPI1,
ITGB1, RIMS1, EXO1, CTNNAL1, TIMM17A, ATP5F1A, RPL15, RPL7A, NELFE, GTF2IP1, NFIL3, MSN, NUP37, CRTC3, RPL27, CAPZA1, RPL13, FAM162A, MT-ND4, LDHA, BMP2, CGA, IMP3, PFN1, ACTG1,
ACLY, NIT2, RPS15, WFDC1, RPL7, RAB5IF, CSE1L, XRCC6, BZW2, RPL17, RPS15A, NDUFA5, GPI, SIK1, UBE2S, CKS1B, SLF1, EIF4B, PGM1, CEBPB, RPS7, NACA, ECHS1, STEAP4, MYC,
ZFAS1, TUBG1, EEF2
